Organism: Homo sapiens
Source: Enrichr library RNAseq Automatic GEO Signatures Human
Set type: genes differentially expressed between conditions of a GEO RNA-seq study

Up-regulated or higher (250):
ABLIM2, ABTB2, ABTB3, AC004967.7, AC006116.27, AC006538.4, AC007318.5, AC027682.1, ACTBL2, ADRM1, ADTRP, AKR1B10, AL513122.2, ALKAL1, ALOX5AP, ALS2CL, AMIGO2, ANKRD1, ANKRD46, ANOS1, ANXA10, ANXA8, ARHGAP18, ARHGDIA, ARHGDIB,
ARL14, ARRDC4, ATF5, ATG4A, ATOSB, BAMBI, BCL2L1, BCL9L, BPGM, BTG2, C1orf198, CAVIN4, CBLL1, CCND2, CDKN1A, CDKN2A, CDKN2B, CDR1, CLIC2, CLSTN2, COMMD7, CORO2B, CTD-2574D22.6, CXCL14, CYP26B1,
DACT1, DCP2, DEPTOR, DGKI, DMD, DNAH12, DUSP4, DUSP6, DYSF, EDN1, EFHD1, EFNA1, ELOA, ENC1, EXTL1, FAM222B, FGD6, FGF23, FILIP1, FOSL1, FOXQ1, FUCA1, FYB1, GAP43, GPSM3,
GPX3, GSK3A, GTF2A2, HAPLN1, HBA1, HCK, HDAC9, HHAT, HKDC1, HOXA4, HOXB6, HSPB6, HSPB8, HTR7, IDI1, IDO1, IFRD1, IGF2, IL1RAP, INA, INKA2, INO80B, ITIH3, JUP, KBTBD8,
KIF1A, KISS1, KLF15, KLHDC8B, KLHL4, KRT18, KRT19, KRT34, KRT7, KRT79, KRT8, KRT80, KRT81, KRTAP2-3, LIMS4, LIPG, LRATD2, LRRN3, LYSMD1, MALL, MAP6, MED27, MEDAG, MEF2D, MEST,
MFAP5, MGP, MLLT11, MMP24, MMP3, MTRNR2L10, MTRNR2L12, MTRNR2L13, MTRNR2L3, MTRNR2L5, MTRNR2L6, MYH16, MYL4, MYL7, MYL9, MYOZ2, NAP1L3, NCF2, NDUFC2, NEDD4L, NME1-NME2, NMNAT2, NOL4L, NPPB, NUAK1,
OCIAD2, ODC1, OLR1, OR2C3, OSGIN1, OTULIN, P3H2, PADI1, PALM2AKAP2, PCDH1, PDE2A, PDGFB, PGM2L1, PIK3AP1, PIK3R3, PKIB, PLEK2, PNO1, PNP, PPM1H, PPME1, PRKACA, PRR5L, PRRG3, PRSS35,
PSME3, PTCHD4, PTPRB, PTPRR, RAB27B, RAD23A, RBM24, RGS4, RGS5, RIMBP3C, RIMS1, RNF128, RNF19B, ROGDI, ROS1, RP1-241P17.4, RP11-443P15.2, RP11-452N17.1, RP11-500M8.7, RP11-529A4.4, RP11-62J1.3, RP11-673C5.1, RP11-710M11.1, RP11-777B9.5, RPS26,
RRAD, S100A11, SBDSP1, SELENOW, SERPINB7, SERPINE2, SERTAD4, SESN1, SH3RF2, SIK1, SINHCAFP3, SKINT1L, SLC10A3, SLC16A6, SLC22A4, SLC46A3, SLC6A13, SMARCB1, SOWAHB, SPP1, SPRYD3, STK38L, STX3, SUCNR1, SULF1,
SYTL5, SZRD1, TAF13, TFEC, TGFB2, TIMM8B, TLE5, TNNT2, TP53I3, TP53INP1, TSC22D3, TSPAN13, TUFT1, TUSC2, TYRP1, VGF, XIRP1, XRCC4, YPEL2, YRDC, ZBED2, ZFAND2A, ZFP69B, ZNF652, ZPLD1

Down-regulated or lower (250):
AC005517.3 AC073610.5 AC104534.3 ACSS3 ACVRL1 ADCY3 ADH1B ADM ALDH1A3 ALDH1L2 AMOT ANLN ANO1 APOBEC3B ARHGAP11A ASNS ASPM ATAD2 ATAD5 AURKB BARD1 BIRC5 BLM BRCA1 BRCA2
BRD3 BRIP1 BUB1 BUB1B BZW1P2 C18orf54 C1QTNF1 C2CD5 CA12 CCN4 CCNB1 CCNB2 CDC20 CDC45 CDCA2 CDCA7 CDCA7L CDCA8 CDK1 CDS2 CEMIP CENPE CENPF CENPI CHL1
CIT CKAP2L CLDN11 CLEC3B CLSPN COL5A3 COL6A3 CORIN CPS1 CXCL12 DEPDC1 DIAPH3 DIPK1A DLGAP5 DNAH5 DNAJC22 DTL EBPL EDEM1 EIF3CL EIF4A1P10 EIF4BP7 ELOVL2 EMP2 ERCC6L
ERHP1 ESCO2 EXO1 FAM111B FANCD2 FANCI FBLN1 FBXO5 FOSB FOXM1 FUS GALNT2 GAS2L3 GBP2 GGH GJD2 GMNN GPRC5B GTSE1 H1-3 H1-4 H1-5 H2AC11 H2AC12 H2AC13
H2AC16 H2AC7 H2AC8 H2AX H2BC7 H2BC9 H2BP2 H3C12 H3C8 H4C4 HACD4 HELLS HJURP HMGB2 HMMR HNRNPD HSD17B11 INSR IQGAP3 ITGB3BP ITPRIPL1 KIF11 KIF14 KIF15 KIF18B
KIF20A KIF20B KIF22 KIF23 KIF2C KIF4A KIFC1 KIT KLHL13 KNL1 KNTC1 KRT5 L1CAM LIMD1 LMNB1 LOXL3 LPAR3 LRRC15 MAPK9 MCM10 MCM2 MCM3 MCM5 MCM6 MCM7
MDK MELK MKI67 MRGPRF MTHFD1 MYH10 NASP NCAPD2 NCAPG NCAPG2 NCAPH NDC80 NEURL1B NID2 NPM1P27 NPTX1 NR4A1 NUF2 NUP160 NUSAP1 PAQR8 PARP1 PBK PCLAF PELI2
PHGDH PLK4 PLPP3 PLPPR4 PMP22 POGLUT3 POLQ PRC1 PRDM8 PRR11 PRR13P5 PRSS12 PTGIS PTGS1 PTN RAD51AP1 RASL12 RASSF2 RBL1 RNASE4 RP1-121G13.3 RP11-140L24.4 RP11-262M14.2 RP11-290H9.2 RP11-566K11.2
RP11-958N24.2 RPL4P2 RRM2 RSU1P1 S1PR2 SACK1D SCARA3 SEC63P1 SFRP1 SGO2 SHCBP1 SHISA3 SKA1 SLC1A5 SLC36A4 SLC43A3 SLC6A9 SLC75A1 SLFN11 SMC4 SNRPGP2 SOCS1 SOX11 SPAG5 SPC24
SPCS2P4 STARD5 SYNE2 SYNE3 TACC3 TGFB1I1 THSD4 TIMELESS TIPE1 TLCD4 TMEM109 TMPO TOP2A TOX TRHDE TROAP TSPAN2 TTK UHRF1 USP13 WDR74 WDR76 ZFHX4 ZFP36L2 ZGRF1

Gene set: Expression Profiling Etoposide-Induced Senescent GSE99028 2
Study: GSE99028
